Organism: Homo sapiens
Source: Harmonizome dataset LINCS L1000 CMAP Chemical Perturbation Consensus Signatures
Set type: small molecule perturbation
Association: gene-small molecule associations by differential expression of gene following small molecule perturbation
Measurement: gene expression by L1000 assay

Increased expression (190):
C9orf40, SYTL2, CYP2A13, ARMCX4, PUS7L, STEAP1B, MRPL35, PHACTR2, PURA, ABCB7, QTMAN, CD177, CRYGB, PDSS1, ACAP1, GUCA2A, PSRC1, SCN7A, GUCA2B, PTCD3, RABEP1, LINC00939, BCCIP, RAG2, APIP,
HHLA2, DHRS7B, TMEM147-AS1, CDC7, TIMM8A, RBBP9, HSD3B2, SLC26A2, AQP8, CDKL1, NSUN6, SYNCRIP, POLR2F, FABP5, SULT1B1, SACS, TDRD1, ENTR1, CENPN, LY6G5C, WDR3, OTUD7B, RANBP1, CHST11, MGAT4A,
MNX1, PTPRCAP, KRT24, TAF1B, RARRES1, RPIA, PHLPP2, FASTKD1, TMPRSS2, ENSA, SNHG3, CDX2, MIS18A, NUBP1, CAB39L, MAK16, DENND1B, WIPF1, CD1E, LSM14A, NCR3, CRHR1, SEPHS1, FOXE1, ARHGAP15,
GALR1, FAM234B, PDE6A, KLRG1, ABL1, VAMP5, CTSC, TIMCC, PRKD3, CD1B, GTF3C4, BMP3, KRT20, MTHFR, TRMT9B, FOXL1, SNORA21, VANGL1, NOP16, LRRC75B, CD3G, SFXN1, MAPKAPK3, KIAA0586, CBFB,
EIF2B1, PDE8B, RNASEH2B, H4C1, DLEU1, RITA1, EMC9, CDC123, DIMT1, TRIM14, HARS1, TAAR3P, APOBEC3B, ARHGAP12, PLA2G3, FPR3, SLC7A6, GLMN, TFB1M, GOT2, SDHAF1, CNGA3, SHQ1, NKX3-2, INSL5,
SLC9A3, EIF2B3, FLT3LG, FAM114A2, KIF18B, NDUFAF4, GPR65, BAG2, ADAMDEC1, ORC2, DDX31, ZNF43, MS4A12, TXLNG, SYCP2, GLIPR1, HMGA2, CARD9, POLR3G, MOS, MAGEA4, ANAPC1, EPS15L1, JADE2, IL26,
KRT12, H2BC3, COQ3, CEP295, CIB1, LINC02249, SAP30L-AS1, SNRPB, ATP5F1C, HK2, KRR1, SYDE1, CZIB, PDK4, TNMD, APOC1, SBNO1, SUV39H2, SPDL1, DRC9, MRAS, GPD1L, TFDP1, DYRK4, TUBAL3,
MOB1A, TGFB2, DXO, ATAD5, FKBP5, GLOD4, KCNE1, RNF8, HACD3, PYGO1, EIF3G, ROCK2, IL18R1, C1QA, CNN3

Decreased expression (181):
HSP90B2P, CBR1, ITGB5, STK25, CD200, SPTBN2, IER5, LIG1, FARP2, TSC22D3, THBS2, SMARCD2, LRPAP1, ZNF419, KIF3B, HSPA6, SNRK, STX1A, MEF2D, SLC38A2, TBC1D8, RAB17, LAMP5, DAPP1, RNF19B,
SLC30A1, PLCB1, TRIB1, PELI1, ATXN1, NUP62, TFAP2A, DDIT4, RAD9A, TLE4, NFIL3, CCNG2, ARID5B, DCAF11, TPT1, HSPA1A, GABARAPL1, SPRY1, BHLHE40, HLX, DUSP6, CDV3, RNMT, PLXNA2, ETS2,
BACH1, SREBF2, RASSF7, PPP1R15A, TJP3, ACVR1, PRKD2, RAE1, EGR3, BLCAP, KIF17, PFKFB3, GARS1, NAMPT, BCL9, RND3, STX3, FBXW12, FKBP2, ZNF408, PDYN, ZFP36L2, SERPINE2, SYF2, AP5Z1,
HBP1, CELSR2, ZNF611, ATP6V1B2, CLEC11A, ATG3, PGRMC2, INSIG1, THAP9-AS1, ZNF768, LRRC8E, NDUFA10, SLC35A2, HDLBP, ADGRA2, JMJD1C, AGFG1, MCM2, SLC12A9, SIAH2, DUSP4, YTHDF2, TMEM97, PTGS2, RETREG2,
PSAP, UBN1, ZNF212, KCNMB3, HTR2A, PGR, ADAMTS1, COL15A1, SLC3A2, CDS1, DOHH, ZNF264, HSD17B12, CX3CR1, ZFPM2, RAB2A, AREL1, CLDN3, ST6GALNAC5, ZNF350, SYN1, RGS7, SCNN1A, EML2, MSLN,
PIPOX, NRGN, ZNF160, STK17A, FBXW7, ATF3, PSAT1, KIAA0040, AKAP8L, TRIM26, RIMBP2, SPTLC2, TWF2, GOLGA2, TTN, IFNB1, KLK8, STARD5, FMR1, TMEM40, PTK2B, ALDH4A1, CHODL, TUFT1, RBM48,
FDFT1, EMX2, LMCD1, METRN, ACRV1, RUNDC3A, ASRGL1, NRIP1, C4BPA, PPID, SLC7A11, ARPC2, IL20RA, ZNF394, LIMS3, MCL1, HMGCS1, MSMO1, KLK10, WDR33, COL17A1, TINAGL1, HSPB3, TMEM151B, CKM,
PTGIR, KLK6, MAP9, KCTD7, RETREG3, TSEN34

Set: BRD-K40954438
